Organism: Rattus norvegicus
Source: Enrichr library DrugMatrix
Set type: genes differentially expressed in rat or human cells and tissues after a compound
Resource: https://ntp.niehs.nih.gov/drugmatrix/

Up-regulated or higher (272):
A2m, Aadac, Abhd14b, Acaa2, Acadm, Acadvl, Acat1, Acp2, Acp3, Adhfe1, Adi1, Adora1, Adra2b, Adss2, Akr1a1, Akr1d1, Akr7a3, Alb, Aldh3a2, Asic3, Tat, Atp5mc1, Baat, Babam2, Bcas2,
Bckdhb, Bkgd, Bsg, Btf3, Bzw1, C13h1orf115, C17h6orf62-ps1, C4bpa, Cbs, Ccdc126, Ccng1, Cd14, Cd302, Cdh17, Cdipt, Cdo1, Cela1, Ces1c, Chmp5, Chordc1, Cib1, Cldn3, Clu, Cops9, Cpq,
Cpt1a, Crym, Csad, Cth, Ctsc, Cxcl9, Cyb5a, Cycs, Cyp1a2, Cyp2a2, Cyp2c11, Cyp2c22, Cyp3a18, Cyp3a23-3a1, Dcxr, Ddx1, Decr1, Dhrs1, Dio1, Dnaja2, Uox, Eif2s1, Eif4a1, Enpp2, Ephx1,
Fabp7, Fahd2a, Fasn, Fbxo9, Fcna, Fez2, Fkbp1a, Fmo1, Gamt, Gars1, Gc, Gclc, Gclm, Gdi2, Gk, Glyatl2, Gnmt, Got2, Gsr, Gsta2, Gstm1, Gstt3, Gys2, Haao, Hacl1,
Hadh, Hao2, Havcr1, Hcfc1r1, Higd2a, Hikeshi, Hoga1, Hp, Hprt1, Hrg, HSD3B, Hsd3b7, Hspb8, Icam1, Ifngr1, Insig2, Isca2, Itih3, Itih4, Khk, Pnp, Lamp1, Lamtor4, Larp4b, Lcat,
Ldha, Ldhal1, Ldhd, LOC302085, LOC679725, Mal2, Map2k5, Mat1a, Mbl1, Mcee, Mgst1, Mif, Mmgt2, Mpc1, Mpst, Mrpl11, Mrpl16, Mrpl17, Mrpl41, Mrps11, Mrps16, Mrps25, Mrps33, Msrb1, Ndufa5,
Ndufaf8, Ndufb5, Nedd8, Ninj1, Nipsnap1, Notch2, Nr1h3, Nr2f6, Nrbp2, Nrep, Orm1, P4hb, Pabir1, Pacc1, Pacsin3, Pah, Pbld1, Pck1, Pdia5, Pemt, Pfkfb1, Pgrmc1, Phlda3, Plg, Pmpca,
Pmvk, Pold4, Polr2i, Ppa1, Prdx1, Prkd3, Proc, Prph, Psmb7, Psmc1, Psmd13, Pyroxd2, Rab29, Rack1, Rbis, Rdh10, Rdh16, Rexo4, RGD1309362, Rida, Rpl23, Rpl6, Rps11, Rps20, Rraga,
RT1-Da, Sar1b, Scp2, Sdhb, Sec22b, Sec23b, Selenof, Selenop, Serp1, Serpina3m, Serpina3n, Serpind1, Shmt2, Slc16a1, Slc19a2, Slc22a1, Slc25a20, Slc25a33, Slc2a2, Slc37a4, Slc38a3, Smim14, Sod2, Spon2, Spp2,
Srm, Srsf5, Ssna1, Ssr2, Stard7, Stbd1, Stmp1, Sult1a1, Sult1e1, Tacr1, Tbca, Timm13, Timm21, Timm23, Timm8a1, Tm4sf4, Tmed2, Tmem14c, Tmem150a, Tmem176a, Tmem205, Tmem256, Tmt1a, Tmub1, Tor1a,
Tprg1l, Tram1, Tsc22d1, Tsen15, Tsku, Tst, Ttn, Tuba1b, Tubb4b, Txnip, Ubl4a, Ubqln1, Ugdh, Ugt2b15, Vmp1, Vps29, Vrk3, Vtn, Wfdc2, Xpo1, Yipf1, Ywhah

Down-regulated or lower (328):
Abcc2 Abhd2 Abi1 Acaa1b Acadl Acly Acsl1 Acsl4 Acss2 Adh1c Adipor2 Ahcy Aif1 Akr1c14 Alcam Ang Apcs Apoa1 Apoa2 Apoa5 Apoc1 Apoe Arhgef3 Arhgef7 As3mt
Aspg Atf3 Atg101 Atp2b1 Atp5f1c Atp5mc2 Atp5mf Atp5pb Atp5po Avpr1a Bag3 Btg2 C1qb C2 C3 C4bpb C9 Ca3 Calm2 Canx Carhsp1 Cavin3 Ccdc80 Ccl6 Cd36
Cdc50a Cdip1 CES5 Chac1 Cideb Clpx Cnot8 Col4a1 Comt Cops4 Copz1 Coq7 Cox5a Cp Cpa1 Cpb2 Cpne3 Crat Crb3 Crot Ctsl Cxcl12 Cxxc5 Cyp2c6 Cyp2e1
Cyp51 Cyp7a1 Ddhd1 Ddx24 Ddx6 Dgat2 Dnajc3 Dpp4 Dpys Ebp Eci3 Eef1b2 Eef2 Egfr Ehhadh Emc3 Enpep Enpp1 Enpp3 Ephx2 Etfb Ethe1 Ets2 F10 F5
Faap24 Fabp1 Fads1 Fads2 Fah Fbp1 Fbxw5 Fcgrt Fetub Fgfr2 Fmo5 Fos Ftcd Fth1 G6pc1 Gadd45a Galnt2 Gbe1 Gck Gckr Gda Gdf15 Gjb1 Glod4 Glod5
Glul Gne Gnpnat1 Gsta3 Hacd2 Hal Helz2 Hmga2 Hmgcs1 Hnrnpm Hsd17b2 Hsd17b6 Hspa5 Hspe1 Ibsp Icam2 Id2 Ier2 Igfbp2 Il33 Immt Inhbe Inpp5b Irf2bpl Jpt2
Jun Junb Klf6 Klf9 Klkb1 Lamp2 Lhpp Lipc Lman1 Lmbrd1 LOC120101643 LOC685548 Lrp6 Ltap1 Luc7l2 Macrod1 Man1a1 Marchf6 Med1 Med11 Mfsd2a Mgat3 Mrpl30 Mrps12 Mrps35
Mrps5 Mrps7 Msl2 Msmo1 Mst1 Mtarc2 Mtdh Mvd Napa Ndufa3 Ndufb10 Ndufb11 Ndufb8 Ndufs7 Nedd4 Nf1 Nfib Nlgn2 Nme2 Nme3 Npc2 Nr0b2 Nr1h4 Nsdhl Nsmaf
Ntmt1 Nudt4 Nupr1 Onecut1 Osgin1 Papss2 Pcsk7 Pdk4 Pecr Pgam1 Pgap2 Pgap6 Pgcka1 Pgrmc2 Phb2 Pigr Pitpnb Plaat3 Plin3 Plk2 Plpp3 Polg2 Pon1 Popdc2 Ppp1r3c
Ppp3ca Prlr Prodh2 Psma1 Psma4 Psmb4 Psmd2 Psmg1 Ptgis Pts Pxmp2 Rarb Rarres2 Rbm48 Rbm8a Rcbtb2 Rdh7 Reep6 Retsat RGD1561181 RGD1564906 RGD1565157 RGD1565889 Rnase4 Rnaset2
Rnf103 Rnf128 Rnf130 Rpl10a Rpl12 Rpl29 Rpl32 Rpl39 Rps17 Rps19 Rps3a Rps6 Rrbp1 Rtcb S100a16 Sat2 Sc5d Secisbp2l Serpina10 Serpina3c Serping1 Sert1 Sft2d2 Sgta Slc22a18
Slc25a25 Slc25a30 Slc25a45 Slc39a8 Slc40a1 Smpd1 Snrnp25 Sod1 Son Sparc Sptbn1 Srd5a1 Srrm2 Stard10 Stmn1 Stt3b Sub1 SULT1C1 Sult2a1 Swi5 Tars1 Tcp1 Tent2 Thnsl2 Tmed7
Tmed9 Tmem11 Tnfrsf9 Tollip Tpcn1 Tpt1 Txn1 UGT1A6 Unc5a Unc93b1 Upb1 Uqcrh Urah Urod Vegfa Vkorc1 Wbp1l Wbp2 Xpo7 Xylb Ybx1 Zbtb7a Zeb1 Zfhx4 Zfp36
Zfp36l1 Zfp513 Znrf1

Set: Enoxacin-750 mg/kg in Corn Oil-Rat-Liver-3d
